# LJP006 MCF10A 24H-AZD-8055-0.12

Organism: Homo sapiens
Source: Enrichr library LINCS L1000 Chem Pert
Set type: genes differentially expressed after treatment with a drug or compound
Resource: https://clue.io/

Up-regulated or higher (77):
WDTC1, SLC16A3, IL1R1, TFPI2, SYK, NT5E, OPTN, ITGAV, DNAJB2, MFGE8, EFNA1, OSMR, CADM1, PPL, FN1, G0S2, MAN1A1, VNN1, CCNG2, STC1, SELENOP, VTCN1, F13A1, HOPX, COL4A5,
CXCL2, NDRG1, AMIGO2, BNIP3L, PEX11A, KDM5B, YPEL5, SERPINA3, ZFP36L2, TM4SF1, GPX3, PROM1, PGGHG, CAMK2N1, YPEL1, APOD, FEZ1, ITGB4, NPIPB3, LAMC2, LAPTM5, RBP4, ANXA4, FHL1, MMD,
HBB, LTBP3, ANGPTL2, PBXIP1, EGFR, S100A8, SOX4, ATP9A, GAS6, ORAI3, DKK3, SPATA20, IGF2BP2, GJA1, SAT1, ZC2HC1A, ABCC3, FABP4, SOX9, LCN2, DEPP1, VAT1, PXDN, TNIP1, CHI3L1,
GRN, LDOC1

Down-regulated or lower (82):
- CDCA3 (cell division cycle associated 3)
- CENPN (centromere protein N)
- FGFR3 (fibroblast growth factor receptor 3)
- NOP56 (NOP56 ribonucleoprotein)
- RFC2 (replication factor C subunit 2)
- TRIP13 (thyroid hormone receptor interactor 13)
- MAFB (MAF bZIP transcription factor B)
- TMPO (thymopoietin)
- UBE2C (ubiquitin conjugating enzyme E2 C)
- KIF14 (kinesin family member 14)
- GTSE1 (G2 and S-phase expressed 1)
- GCH1 (GTP cyclohydrolase 1)
- DLGAP5 (DLG associated protein 5)
- EXO1 (exonuclease 1)
- MYBL2 (MYB proto-oncogene like 2)
- RRM2 (ribonucleotide reductase regulatory subunit M2)
- TSPAN8 (tetraspanin 8)
- CDK1 (cyclin dependent kinase 1)
- COX7B (cytochrome c oxidase subunit 7B)
- ASF1B (anti-silencing function 1B histone chaperone)
- CD40 (CD40 molecule)
- SKP2 (S-phase kinase associated protein 2)
- SHCBP1 (SHC binding and spindle associated 1)
- DTL (denticleless E3 ubiquitin protein ligase adapter)
- SORD (sorbitol dehydrogenase)
- SPDL1 (spindle apparatus coiled-coil protein 1)
- MELK (maternal embryonic leucine zipper kinase)
- CACYBP (calcyclin binding protein)
- APOBEC3B (apolipoprotein B mRNA editing enzyme catalytic subunit 3B)
- PBK (PDZ binding kinase)
- CCNA2 (cyclin A2)
- TPD52 (tumor protein D52)
- MAD2L1 (mitotic arrest deficient 2 like 1)
- KIF20A (kinesin family member 20A)
- UBR7 (ubiquitin protein ligase E3 component n-recognin 7)
- GGCT (gamma-glutamylcyclotransferase)
- HPGD (15-hydroxyprostaglandin dehydrogenase)
- GINS1 (GINS complex subunit 1)
- LBR (lamin B receptor)
- CXCL9 (C-X-C motif chemokine ligand 9)
- DBF4 (DBF4-CDC7 kinase regulatory subunit)
- CENPU (centromere protein U)
- ANP32E (acidic nuclear phosphoprotein 32 family member E)
- CEP55 (centrosomal protein 55)
- TACC3 (transforming acidic coiled-coil containing protein 3)
- RFC3 (replication factor C subunit 3)
- PRPF4 (pre-mRNA splicing tri-snRNP complex factor PRPF4)
- CDC25A (cell division cycle 25A)
- CCNF (cyclin F)
- CDC6 (cell division cycle 6)
- PODXL (podocalyxin like)
- EZH2 (enhancer of zeste 2 polycomb repressive complex 2 subunit)
- TPX2 (TPX2 microtubule nucleation factor)
- BIRC5 (baculoviral IAP repeat containing 5)
- MCM10 (minichromosome maintenance 10 replication initiation factor)
- ZWINT (ZW10 interacting kinetochore protein)
- LSM6 (LSM6 homolog, U6 small nuclear RNA and mRNA degradation associated)
- DDIT4 (DNA damage inducible transcript 4)
- PLAC8 (placenta associated 8)
- MCM4 (minichromosome maintenance complex component 4)
- SUV39H1 (SUV39H1 histone lysine methyltransferase)
- JMJD6 (jumonji domain containing 6, arginine demethylase and lysine hydroxylase)
- MYCBP (MYC binding protein)
- AURKA (aurora kinase A)
- GINS2 (GINS complex subunit 2)
- FEN1 (flap structure-specific endonuclease 1)
- PARP2 (poly(ADP-ribose) polymerase 2)
- HMGB2 (high mobility group box 2)
- CYCS (cytochrome c, somatic)
- CKS2 (CDC28 protein kinase regulatory subunit 2)
- EDNRB (endothelin receptor type B)
- PLK1 (polo like kinase 1)
- CENPA (centromere protein A)
- ESPL1 (extra spindle pole bodies like 1, separase)
- TOB1 (transducer of ERBB2, 1)
- FOXM1 (forkhead box M1)
- UBE2S (ubiquitin conjugating enzyme E2 S)
- CDC20 (cell division cycle 20)
- TFAM (transcription factor A, mitochondrial)
- KIF18B (kinesin family member 18B)
- PCNA (proliferating cell nuclear antigen)
- PSPH (phosphoserine phosphatase)
